# physostigmine-1776

Organism: Homo sapiens
Source: Harmonizome dataset CMAP Signatures of Differentially Expressed Genes for Small Molecules
Set type: small molecule perturbation
Association: gene-small molecule associations by differential expression of gene following small molecule perturbation
Measurement: gene expression by microarray

Increased expression (99):
ACAA2 ACACB ADAMTS13 ANK2 AP1S1 APOC1 ARHGEF16 ATP5MC2 BCAS3 CA5BP1 CACYBP CARD9 CBX6 CCDC40 CD79A CHAF1A CLCA1 CLCN7 CLTA CLTCL1 COL9A2 CRTAC1 CSF2RA DST DYRK2
EDAR EGR4 EHD1 EML2 ERN2 ETS1 FANCA FGL1 FNTB FRMD8 FST GRPR GSK3A GTF2H2B GYPB HEXA HLA-DOA HSPB6 HTRA1 IDH3G IFNA14 INO80D ITSN1 KSR1 L3MBTL1
LDOC1 LGALS3BP LY6G6C LYPLA2P1 LZTS3 MAOA MBD2 MTA1 NADK NCR2 NEURL1 NPPA NTRK3 NUCB1 NXPH3 PAFAH2 PALM PARG PATZ1 PDE8B PSEN2 RAB15 RHAG RPL14 SAG
SCD5 SERPINB3 SFTPB SH2D1A SHFL SLC25A22 SLC5A5 SLC9A1 SMAD3 SNTA1 SPAG9 STAP2 TCAF1 TCP11L1 TEFM TGM5 THBS3 TMT1A TNK1 TRBC1 TREX1 TRIM29 TRMO TSC22D3

Decreased expression (100):
RRS1, TFB2M, GMCL1, PCTP, ADM, AATF, COMMD8, TGIF1, PLCD1, HPRT1, CLDND1, WDR82, LRIF1, KTN1, ERMP1, TTBK2, THOC6, PCNA, ZNF426, PAQR3, REPIN1, YEATS4, SLCO4A1, CASP8AP2, TENT5A,
GOLPH3L, RFWD3, STAU2, KIAA0894, DNAJB14, CDK2AP2, ZNF273, DNAJC3, NAA16, BCL2L2, ZNF432, UPB1, MTERF1, REV3L, EIF2S3, PPP1CA, MIS18BP1, B3GNT1, UBQLN4, CPOX, TMEM267, ATF1, SUZ12P1, GUSBP3, GPN3,
MSRB1, TNRC6B, ASCC1, NEU1, TCERG1, SNX6, MS4A6A, APEH, MCM10, FLCN, ANKFY1, C8orf44, APOBR, CYB5R4, PACSIN2, FBXL4, TMEM53, CEP83, COQ6, ADPRM, NCAPH, DIXDC1, TRHDE, SEC61G, ATP5PF,
MAPK3, MACIR, NUP93, NUCLEOLIN, TCTN2, HINFP, PI4KA, DROSHA, PHKG2, SLC19A2, BBC3, POLR2F, YTHDF2, PEF1, PCMTD2, PEPD, CISH, DENND4A, TAF12, NSF, TMEM135, CD9, CIDEB, NRGN, HS1BP3
